Set: MCF7 DIVALPROEX SODIUM 10UM 24H
Species: Homo sapiens
Database: Enrichr library Sciplex Drug Perturbation Signatures 2025
Set type: genes differentially expressed after treatment with a drug or compound
Resource: https://jaspar.elixir.no/

Up-regulated or higher (499):
RPLP0, PRC1, NR2F2, IFITM3, DNAJC16, FDPS, AZIN2, RPL32, NCAPG2, PPP6R3, SNF8, ATP5IF1, RPS3, RPS21, ARRDC1, PLP2, RPL15, TRAM2, TBCD, TTC7B, NIPBL, MAD1L1, RNF181, PI4KA, IGFBP5,
ZFYVE16, XPC, SLC25A13, REEP3, NPDC1, MBNL1, SSR2, UGGT2, LTAP1, NFE2L1, MYO1E, DIP2C, CA8, RPL13A, HDGF, PRICKLE2, RASGRP1, ACTN4, IRAK1, DNPEP, DIAPH2, AARS1, YTHDC2, MARK3, HIF1A,
CSTB, LLGL2, SMURF2, CENPF, MED12L, FAU, KLF3, SLC38A2, MAPK6, NACA, HIPK3, ATOX1, GNAI2, CYFIP1, TMED2, CDC42BPB, RALGAPA2, LNX1, RPS15, NPNT, RPL12, EXD3, CALR, ADAMTS19, CERCAM,
CUTA, NEDD8, GNAS, LY6E, TACC1, CTSD, DLG5, BCAS4, UBTD2, TBL1X, CMYA5, ABR, TUBA1C, TPM4, AFTPH, HGS, RPLP1, DYNC1H1, TMEM267, NAA50, GINM1, SEPTIN9, HM13, CXXC5, SLC3A2,
KTN1, SASH1, BMP7, RPL19, COX5B, RC3H1, TASP1, RNF223, MGP, H3-3B, DHCR7, PRR11, KRT19, MYL6, UFC1, PCYT1A, TRPS1, ATP1B1, KRT8, LATS1, BAIAP2L1, KAZN, HECW2, ASS1, TIMP1,
PSMA5, ST3GAL1, DNAJB6, CDR2, HLA-E, TBCE, MRPL13, NFATC2IP, NUSAP1, SLC2A4RG, PAXBP1, STRBP, OSBPL10, LAPTM4B, FNBP4, RNF4, DSTN, VEGFB, MED13, UBE2K, MED25, ATP2B4, SCRN1, EXT1, RPS9,
RPSA, NOP58, AP3B1, PDSS1, PIK3C2A, CAP1, PDS5A, PSMB7, ROCK2, COPG1, USP1, ZCCHC7, PSMB5, CNOT10, IST1, TLN1, SLC52A2, DNAJC1, CD47, HERC4, PA2G4, RPS27, MRPL41, SFMBT2, RHOBTB3,
NBEAL1, MKLN1, DDX24, TPD52, BMPR2, ERRFI1, BRWD1, ERBB3, CST3, RPL27A, UQCRH, ESYT2, EYA2, TMEM120B, PRKDC, JMJD1C, NUP88, RBM26, CTNNA3, NEDD4, SHANK2, AURKA, RAB8A, SMIM14, POLR3C,
DENND5A, RPS29, GRINA, PIAS3, TBL1XR1, ADRM1, MLPH, SLC19A2, PPM1D, PPM1A, SLC25A36, SETX, RPL36AL, CDT1, YIPF2, ZMYND8, GAN, COASY, RGS3, NAPG, FGF12, ZFHX3, BABAM2, COL4A5, RPL30,
ELF4, STMN1, UBL3, FANCI, SIRT2, STX16, NDUFS4, GAPDH, TPX2, ATP8A2, EIF2B2, CCND1, TENT4A, RPL37, ASTN2, CYBC1, PRR12, SIPA1L3, RPS11, PPP1R15B, MIA3, PDE8A, TMSB10, ALCAM, PXDN,
TRIM56, EEF1A2, TOP2A, CEACAM5, ROBO1, TMED10, FXYD3, TACC2, RPS5, UBA1, ENO1, TASOR2, LGALS3BP, FAM217B, WDFY2, OGFR, MRPS18B, GRSF1, PRKD2, RCL1, DTD1, TRIM37, PSMD2, VASP, SPINT2,
HOOK2, MRPL51, BCAS1, JAK1, RBM4B, ARHGAP12, BIRC6, BCAR1, NHERF1, FERMT2, CENPE, PPP1R13B, SFI1, RPS7, TUBD1, LCOR, GPBP1L1, MAN2A1, BST2, RPS20, PIEZO1, SLC35E3, CTSB, PPM1H, PTMS,
RPS28, LRRFIP1, SFTPA2, SEC63, RNF149, COG5, B2M, OTUB1, ADAM15, ZNF668, CENPB, PMEPA1, CBFA2T3, RPL29, AIG1, FLII, TRRAP, BTBD7, SERINC3, MUC16, WAC, STC2, VAV3, VPS72, FOSL2,
STARD10, SSH2, AP5S1, UBE2I, KRTAP11-1, SPAG9, NAAA, IER2, TIMM9, KPNA2, OAZ1, IFI27, SLC7A2, ARL6IP1, RPS19, IGFBP4, UBA52, PACS1, COPB2, UCK2, PFN1, MTSS1, ARF1, PTBP1, RTN3,
TCAF1, RAB3D, RPS18, RPL28, TFF3, MYO9A, NUP62, APOLD1, PRELID1, YWHAZ, BCAS3, DPEP2, KEAP1, SRI, GTF2IRD1, STAT1, SH3BGRL3, SFXN2, SYPL1, VPS9D1, LMBR1, NCKAP5, XRCC5, NECTIN1, CLASRP,
CACUL1, NELFA, MTR, ATXN7L1, SYNE2, GSPT1, PHC3, HSPB1, CHEK2, FBXO34, ABHD3, SNX27, RPS17, RPS16, LRRC59, DNM2, GNB5, BACE1, PPDPF, SPTBN1, CEP350, ARID1A, GXYLT1, NRP1, CALM2,
SEC23A, ABCC1, PSMA4, PIK3CB, MPHOSPH9, UQCRQ, JUP, FOXN2, PITRM1, HSPA8, RPS6KB1, SLC38A1, CD151, NCAPG, ANAPC11, OCIAD1, PIGU, PPP1CB, KATNAL2, OST4, ATM, RPS12, DPY30, ARFGEF3, CUEDC1,
GNPNAT1, AKR1B10, COX7A2, SKIL, HIVEP3, ADNP, ATP6V0B, ATRAID, UBL4A, RNF114, RREB1, ARID4A, MDM2, PHLPP2, CCNYL1, ADAM10, APOD, NRG3, RALGAPA1, CHMP4B, MED29, DDAH1, IFI6, PRSS23, SSBP3,
PPP2R5C, CARMIL1, TUBA1B, YTHDF1, NQO1, CLU, ARHGEF3, WIPF1, SCAI, TK1, RPS23, ZNF609, TLE5, ITM2B, RNF10, DNASE2, SLC30A5, EXOSC10, CRACD, TRIR, ULK1, AMIGO2, CUX1, SIRT7, CNOT1,
YME1L1, CALM1, ERBB4, NPC1, TIMELESS, LITAF, MARVELD3, STIL, MIS18BP1, ACBD6, PKM, RPL11, STUB1, MDM4, NDUFB9, SIK2, LGALS3, SLC39A11, AP1B1, UBC, DEPDC5, NINJ1, RPLP2, OTUD7B

Down-regulated or lower (498):
ABCC5, ABL2, ACACA, ACAP2, ACBD5, ACIN1, ACTN1, ACYP2, ADAM17, ADCY1, ADGRA3, ADGRV1, AFF4, AHI1, AKAP13, ANKIB1, AOPEP, APBB2, ARB2A, AREG, ARHGAP17, ARHGEF26, ARID1B, ARIH1, ARMH3,
ARSG, ASAP1, ASCC3, ASH1L, ATAD2, ATAT1, ATP1A4, ATP9A, ATXN2, ATXN7L3B, AUTS2, BCLAF1, BFAR, BICRAL, BPTF, BRCA1, BRD2, BRD4, BRIP1, CAMKMT, CAPNS1, CASZ1, CCDC47, CCDC57, CCNI,
CCSER1, CCT3, CD46, CD55, CDK12, CDK19, CDK5RAP2, CDKAL1, CELSR2, CENPP, CFDP1, CHD6, CHD8, CHD9, CHLSN, CMIP, CNOT2, CNOT4, COMMD10, CRADD, CRIM1, CSDE1, CSNK2A2, CSTPP1, CTNND2,
CTTN, DAG1, DARS1, DBNDD1, DCAF10, DCAKD, DCDC2, DCTN4, DENND1A, DENND1B, DENR, DHTKD1, DHX15, DHX36, DHX57, DICER1, DIDO1, DIP2A, DOCK1, DOP1B, DPH6, DPP8, DSCAM, DSPP, DTNA,
DTNB, E2F3, ECPAS, EEF2, EFR3A, EFTUD2, EIF4G1, EIF4G3, ELOF1, ELP2, EMCN, ENOX2, ENSA, EP400, EPS15L1, ERBIN, ERGIC1, EVI5, EVL, EXOC6B, FAM168A, FAM193A, FAM234B, FANCD2, FANCL,
FARSB, FBXL17, FBXO11, FBXO28, FCF1, FER, FGF13, FHIT, FLNB, FLOT1, FNBP1, FOXO3, FOXP1, FRS2, FUS, FUT8, FZD6, FZR1, GABPB2, GALC, GALNT2, GAPVD1, GATA3, GATAD2A, GDAP2,
GEMIN5, GFRA1, GLE1, GLG1, GMDS, GNAQ, GNGT1, GNPDA1, GOLGA2, GON4L, GPATCH2, GPBP1, GPC6, GPHN, GRB2, GRHL2, GSK3B, GTF2A1, GTF3C2, H1-10, H2BC5, HEATR6, HECTD1, HIBADH, HMGCR,
HNRNPA1, HNRNPU, HOMER2, HS6ST3, HSP90AA1, HSP90AB1, IDI1, IGF1R, INPP4A, INPP4B, INTS2, IQGAP1, IRS1, IRX3, ITGAV, ITGB1, ITPK1, ITSN2, IVD, JARID2, KAT6A, KCNK6, KDM3B, KIF5B, KMT2A,
KMT2C, KMT2E, KMT5B, LARGE1, LARP4, LDLR, LEMD3, LGR4, LMNA, LNPEP, LOXL2, LRBA, LRIF1, LRRC58, LSM14A, LTBP1, LUZP1, MACC1, MACF1, MACROD1, MAGI3, MALRD1, MAP3K2, MAP3K9, MAP4K3,
MAP4K4, MAP4K5, MAPK1, MAPK8, MARCHF6, MAST4, MAU2, MBD5, MCCC1, MCM3AP, MDN1, MED12, MED13L, MEF2A, MICAL3, MICU2, MLLT3, MPHOSPH10, MPP7, MSH6, MVD, MYO1D, MYOF, NAALADL2, NAP1L1,
NBAS, NBEA, NBPF11, NCAM2, NCOA1, NCOA3, NCOA6, NDUFV3, NECAB1, NFIB, NHSL3, NIPSNAP1, NMD3, NOL10, NPAS3, NPM1, NRBP1, NRDE2, NRIP1, NSD1, NSMCE2, NUP153, OLA1, P2RX4, P4HA1,
PABPC1, PAFAH1B1, PAN3, PARD3B, PATJ, PCBP3, PCDH7, PCED1B, PCNT, PDCD11, PDS5B, PDSS2, PEDS1, PHACTR4, PHF14, PICALM, PIP5K1A, PLCB1, PLEKHA6, PLXDC2, PLXNA4, PNPLA8, POLA2, POLR2L, POU2F1,
PPFIBP1, PPIB, PPIL2, PPM1E, PPP1R12B, PPP1R2, PPP2R2D, PPP3CA, PREX1, PRKCA, PRKD1, PRPF40B, PRRC2C, PSEN1, PSPC1, PTBP2, PTBP3, PTP4A2, PTPN3, PTPRA, QKI, R3HDM2, RAB10, RAB21, RAB22A,
RAB31, RABEP1, RABGAP1L, RACK1, RAD51B, RALY, RAP1GDS1, RAPGEF1, RARA, RASEF, RBM25, REPS1, RERE, RERG, REST, RFC2, RFK, RIMS2, RMND1, RMND5B, RNASE3, RNF213, RNPS1, ROCK1, RPL3,
RPL7A, RPRD1A, RPRD2, RPS2, RPS27A, RPS6, RSRC2, RYBP, SAMD4A, SBNO1, SCAF8, SCD5, SCFD1, SCUBE2, SCYL2, SDK1, SEC16A, SEC22A, SEC31A, SEMA3C, SENP5, SERF2, SERGEF, SERINC1, SET,
SETD5, SGCG, SHROOM3, SLC16A6, SLC24A3, SLC25A21, SLC2A10, SLC44A1, SLC9A2, SLTM, SMARCA4, SMG6, SMG7, SMYD3, SND1, SNW1, SON, SPIDR, SPPL2A, SPPL3, SPTLC2, SPTSSB, SRBD1, SREBF2, SRRM2,
SRSF4, SSR3, ST8SIA4, STARD13, STAU1, STAU2, STK24, STK39, STRN3, SULF2, SUMF1, SUPT20H, SUSD6, SVIL, SYCP2, SYTL2, TAF3, TANC1, TANC2, TBC1D5, TBC1D9, TBCA, TCF12, TENM3, TET2,
TFF1, THOC7, THRB, THSD4, TIAM1, TMCC1, TMED8, TMEM150C, TMEM167A, TMEM64, TMPRSS4, TMTC3, TOM1L2, TOP1, TPD52L1, TPK1, TPM3, TRAPPC9, TRERF1, TRIM25, TRIP11, TRPC4AP, TSC22D1, TSG101, TTC6,
TWSG1, TYW5, UBAP2L, UBE2D3, UBE2E2, UBR2, UGGT1, UNK, UPF2, USP11, USP25, USP3, USP32, USP8, UTRN, VAV2, VKORC1L1, VPS13A, VPS13C, VPS41, VPS51, VTI1A, WNK1, WWOX, XBP1,
XIAP, YLPM1, YWHAB, YWHAE, ZBTB37, ZBTB44, ZC3H14, ZC3H6, ZDHHC20, ZFP90, ZNF217, ZNF277, ZNF292, ZNF398, ZNF407, ZNF638, ZNF766, ZNF785, ZNF791, ZNRF1, ZRANB3, ZSWIM5, ZSWIM6
